Gene set: AB-79-ZD24_10uM
Species: Homo sapiens
Database: Harmonizome dataset NIBR DRUG-seq U2OS MoA Box Gene Expression Profiles
Description: Dose=10uM, Dopamine D4 receptor antagonist-1, DRD4 antagonist targeting DRD4 (Novartis, 2099556)
Link: https://pubchem.ncbi.nlm.nih.gov/compound/2099556
Set type: drug perturbation
Association: gene-drug perturbation associations by differential expression of gene following drug perturbation
Measurement: gene expression by RNA-seq

Increased expression (42):
- PQBP1 (polyglutamine binding protein 1)
- UBC (ubiquitin C)
- RPL18A (ribosomal protein L18a)
- RPL37A (ribosomal protein L37a)
- S100A2 (S100 calcium binding protein A2)
- FAU (FAU ubiquitin like and ribosomal protein S30 fusion)
- RPL31 (ribosomal protein L31)
- RPLP2 (ribosomal protein lateral stalk subunit P2)
- RPS29 (ribosomal protein S29)
- LSM7 (LSM7 homolog, U6 small nuclear RNA and mRNA degradation associated)
- DAD1 (defender against cell death 1)
- MLF2 (myeloid leukemia factor 2)
- RPS15 (ribosomal protein S15)
- TRAP1 (TNF receptor associated protein 1)
- TMSB10 (thymosin beta 10)
- ROMO1 (reactive oxygen species modulator 1)
- BLVRB (biliverdin reductase B)
- NDUFA11 (NADH:ubiquinone oxidoreductase subunit A11)
- RBM38 (RNA binding motif protein 38)
- MICALL1 (MICAL like 1)
- NT5C (5', 3'-nucleotidase, cytosolic)
- PSMB6 (proteasome 20S subunit beta 6)
- NME1 (NME/NM23 nucleoside diphosphate kinase 1)
- FBXW5 (F-box and WD repeat domain containing 5)
- RPL38 (ribosomal protein L38)
- S100A6 (S100 calcium binding protein A6)
- ATOX1 (antioxidant 1 copper chaperone)
- GNA12 (G protein subunit alpha 12)
- MYH6 (myosin heavy chain 6)
- SSR4 (signal sequence receptor subunit 4)
- RPS16 (ribosomal protein S16)
- BAX (BCL2 associated X, apoptosis regulator)
- PRMT1 (protein arginine methyltransferase 1)
- TMEM256 (transmembrane protein 256)
- COX8A (cytochrome c oxidase subunit 8A)
- UBA52 (ubiquitin A-52 residue ribosomal protein fusion product 1)
- RPS7 (ribosomal protein S7)
- NDUFB10 (NADH:ubiquinone oxidoreductase subunit B10)
- TMEM258 (transmembrane protein 258)
- GSTP1 (glutathione S-transferase pi 1)
- PSMB3 (proteasome 20S subunit beta 3)
- MRPL36 (mitochondrial ribosomal protein L36)

Decreased expression (12):
PKM, MCM3, ATF6, POTEF, PEX11B, ATP6AP1, DHRS2, DCTN4, ACOT8, FEN1, TOR1A, ERH
